Organism: Homo sapiens
Source: Enrichr library LINCS L1000 Chem Pert
Set type: genes differentially expressed after treatment with a drug or compound
Resource: https://clue.io/

Up-regulated or higher (119):
- DCAF10 (DDB1 and CUL4 associated factor 10)
- C1orf56 (chromosome 1 open reading frame 56)
- BTNL2 (butyrophilin like 2)
- AKR1C2 (aldo-keto reductase family 1 member C2)
- GLO1 (glyoxalase I)
- TPM1 (tropomyosin 1)
- CDKL1 (cyclin dependent kinase like 1)
- BBLN (bublin coiled coil protein)
- IDH2 (isocitrate dehydrogenase (NADP(+)) 2)
- KCTD5 (potassium channel tetramerization domain containing 5)
- CCL25 (C-C motif chemokine ligand 25)
- CDH3 (cadherin 3)
- SLC38A7 (solute carrier family 38 member 7)
- GYG1 (glycogenin 1)
- AAK1 (AP2 associated kinase 1)
- MELK (maternal embryonic leucine zipper kinase)
- GADD45A (growth arrest and DNA damage inducible alpha)
- SASH3 (SAM and SH3 domain containing 3)
- RPA2 (replication protein A2)
- FSCN1 (fascin actin-bundling protein 1)
- COQ8A (coenzyme Q8A)
- CPS1 (carbamoyl-phosphate synthase 1)
- EPAS1 (endothelial PAS domain protein 1)
- HSD17B11 (hydroxysteroid 17-beta dehydrogenase 11)
- ASRGL1 (asparaginase and isoaspartyl peptidase 1)
- ACP1 (acid phosphatase 1)
- ATP2A3 (ATPase sarcoplasmic/endoplasmic reticulum Ca2+ transporting 3)
- MNAT1 (MNAT1 component of CDK activating kinase)
- FUBP1 (far upstream element binding protein 1)
- POLE2 (DNA polymerase epsilon 2, accessory subunit)
- KCNA2 (potassium voltage-gated channel subfamily A member 2)
- GABBR2 (gamma-aminobutyric acid type B receptor subunit 2)
- SLC30A10 (solute carrier family 30 member 10)
- AVP (arginine vasopressin)
- TRAPPC3 (trafficking protein particle complex subunit 3)
- PRAF2 (PRA1 domain family member 2)
- GID8 (GID complex subunit 8 homolog)
- HBB (hemoglobin subunit beta)
- MCOLN1 (mucolipin TRP cation channel 1)
- RITA1 (RBPJ interacting and tubulin associated 1)
- ITSN2 (intersectin 2)
- RBM15B (RNA binding motif protein 15B)
- EZH1 (enhancer of zeste 1 polycomb repressive complex 2 subunit)
- STX1A (syntaxin 1A)
- SMARCD2 (SWI/SNF related BAF chromatin remodeling complex subunit D2)
- PTK2B (protein tyrosine kinase 2 beta)
- CORIN (corin, serine peptidase)
- EPN2 (epsin 2)
- FAM163A (family with sequence similarity 163 member A)
- PRB1 (proline rich protein BstNI subfamily 1)
- SSBP2 (single stranded DNA binding protein 2)
- FRS3 (fibroblast growth factor receptor substrate 3)
- RFX1 (regulatory factor X1)
- HNF4G (hepatocyte nuclear factor 4 gamma)
- HSP90B1 (heat shock protein 90 beta family member 1)
- C5 (complement C5)
- DNMT3L (DNA methyltransferase 3 like)
- FNBP1 (formin binding protein 1)
- CRTAP (cartilage associated protein)
- HERC6 (HECT and RLD domain containing E3 ubiquitin protein ligase family member 6)
- EDA (ectodysplasin A)
- ADH5 (alcohol dehydrogenase 5 (class III), chi polypeptide)
- HSPH1 (heat shock protein family H (Hsp110) member 1)
- OSER1 (oxidative stress responsive serine rich 1)
- KCNA10 (potassium voltage-gated channel subfamily A member 10)
- PRKAG2 (protein kinase AMP-activated non-catalytic subunit gamma 2)
- NPM1 (nucleophosmin 1)
- CHST5 (carbohydrate sulfotransferase 5)
- PLSCR2 (phospholipid scramblase 2)
- ITGB6 (integrin subunit beta 6)
- ACTN2 (actinin alpha 2)
- IGHM (immunoglobulin heavy constant mu)
- MPC2 (mitochondrial pyruvate carrier 2)
- MEAK7 (MTOR associated protein MEAK7)
- DDX19A (DEAD-box helicase 19A)
- DNTTIP2 (deoxynucleotidyltransferase terminal interacting protein 2)
- UBE3B (ubiquitin protein ligase E3B)
- RETREG2 (reticulophagy regulator family member 2)
- CORO1A (coronin 1A)
- COPS7A (COP9 signalosome subunit 7A)
- NREP (neuronal regeneration related protein)
- GRID2 (glutamate ionotropic receptor delta type subunit 2)
- PLS1 (plastin 1)
- CHMP4A (charged multivesicular body protein 4A)
- DICER1 (dicer 1, ribonuclease III)
- CETN2 (centrin 2)
- BSPRY (B-box and SPRY domain containing)
- CASP10 (caspase 10)
- JUN (Jun proto-oncogene, AP-1 transcription factor subunit)
- PNLIPRP2 (pancreatic lipase related protein 2 (gene/pseudogene))
- TMEM39B (transmembrane protein 39B)
- SLC29A1 (solute carrier family 29 member 1 (Augustine blood group))
- IARS1 (isoleucyl-tRNA synthetase 1)
- CNTN1 (contactin 1)
- DVL1 (dishevelled segment polarity protein 1)
- POLD4 (DNA polymerase delta 4, accessory subunit)
- ARID5A (AT-rich interaction domain 5A)
- ASPN (asporin)
- CD40 (CD40 molecule)
- BRD3OS (BRD3 opposite strand)
- IL13RA1 (interleukin 13 receptor subunit alpha 1)
- APOL5 (apolipoprotein L5)
- IGFBP1 (insulin like growth factor binding protein 1)
- CCDC144A (coiled-coil domain containing 144A)
- CIB2 (calcium and integrin binding family member 2)
- ENSA (endosulfine alpha)
- ZNF586 (zinc finger protein 586)
- MAPKAPK5-AS1 (MAPKAPK5 antisense RNA 1)
- RPL28 (ribosomal protein L28)
- MAIP1 (matrix AAA peptidase interacting protein 1)
- GDI2 (GDP dissociation inhibitor 2)
- CHIT1 (chitinase 1)
- EPOR (erythropoietin receptor)
- GPLD1 (glycosylphosphatidylinositol specific phospholipase D1)
- GPD2 (glycerol-3-phosphate dehydrogenase 2)
- AURKA (aurora kinase A)
- SNCA (synuclein alpha)
- PHGDH (phosphoglycerate dehydrogenase)
- CYP2J2 (cytochrome P450 family 2 subfamily J member 2)

Down-regulated or lower (77):
- AASS (aminoadipate-semialdehyde synthase)
- ABI2 (abl interactor 2)
- ACSBG1 (acyl-CoA synthetase bubblegum family member 1)
- ADM (adrenomedullin)
- ADRA1A (adrenoceptor alpha 1A)
- AHCYL2 (adenosylhomocysteinase like 2)
- AHNAK (AHNAK nucleoprotein)
- AKIRIN2-AS1
- ALDH3A1 (aldehyde dehydrogenase 3 family member A1)
- AMDHD2 (amidohydrolase domain containing 2)
- ANO10 (anoctamin 10)
- AP1M2 (adaptor related protein complex 1 subunit mu 2)
- AQP1 (aquaporin 1 (Colton blood group))
- ARAP3 (ArfGAP with RhoGAP domain, ankyrin repeat and PH domain 3)
- ARID5B (AT-rich interaction domain 5B)
- ASAP2 (ArfGAP with SH3 domain, ankyrin repeat and PH domain 2)
- ASB8 (ankyrin repeat and SOCS box containing 8)
- ASXL2 (ASXL transcriptional regulator 2)
- ATF1 (activating transcription factor 1)
- ATOX1 (antioxidant 1 copper chaperone)
- B4GALT7 (beta-1,4-galactosyltransferase 7)
- BCKDHB (branched chain keto acid dehydrogenase E1 subunit beta)
- BCLAF1 (BCL2 associated transcription factor 1)
- BEND5 (BEN domain containing 5)
- BZW1 (basic leucine zipper and W2 domains 1)
- CACNA1A (calcium voltage-gated channel subunit alpha1 A)
- CAPZA2 (capping actin protein of muscle Z-line subunit alpha 2)
- CARMIL1 (capping protein regulator and myosin 1 linker 1)
- CELF2 (CUGBP Elav-like family member 2)
- CMPK1 (cytidine/uridine monophosphate kinase 1)
- CNOT4 (CCR4-NOT transcription complex subunit 4)
- COPE (coat protein complex I subunit epsilon)
- CTRL (chymotrypsin like)
- CYP2A7 (cytochrome P450 family 2 subfamily A member 7)
- DAG1 (dystroglycan 1)
- DDX27 (DEAD-box helicase 27)
- DHRS9 (dehydrogenase/reductase 9)
- DIPK2B (divergent protein kinase domain 2B)
- DNAI2 (dynein axonemal intermediate chain 2)
- DRAM1 (DNA damage regulated autophagy modulator 1)
- ECPAS (Ecm29 proteasome adaptor and scaffold)
- EED (embryonic ectoderm development)
- EFCAB11 (EF-hand calcium binding domain 11)
- EPAS1 (endothelial PAS domain protein 1)
- FOXG1 (forkhead box G1)
- GABRG2 (gamma-aminobutyric acid type A receptor subunit gamma2)
- GNL3L (G protein nucleolar 3 like)
- GPR65 (G protein-coupled receptor 65)
- HNRNPH3 (heterogeneous nuclear ribonucleoprotein H3)
- HOXA11 (homeobox A11)
- HS6ST1 (heparan sulfate 6-O-sulfotransferase 1)
- HTR5A (5-hydroxytryptamine receptor 5A)
- IFT81 (intraflagellar transport 81)
- IL16 (interleukin 16)
- IL6ST (interleukin 6 cytokine family signal transducer)
- IPO13 (importin 13)
- IREB2 (iron responsive element binding protein 2)
- IRF1 (interferon regulatory factor 1)
- KIAA0319L (KIAA0319 like)
- KRT31 (keratin 31)
- LDB3 (LIM domain binding 3)
- LOC1720
- MAPKBP1 (mitogen-activated protein kinase binding protein 1)
- MBOAT7 (membrane bound acylglycerophosphatidylinositol O-acyltransferase MBOAT7)
- MYO10 (myosin X)
- NALF2 (NALCN channel auxiliary factor 2)
- NR4A3 (nuclear receptor subfamily 4 group A member 3)
- NRP1 (neuropilin 1)
- OPLAH (5-oxoprolinase, ATP-hydrolysing)
- STK39 (serine/threonine kinase 39)
- TALDO1 (transaldolase 1)
- TANC2 (tetratricopeptide repeat, ankyrin repeat and coiled-coil containing 2)
- TMEM230 (transmembrane protein 230)
- UTP25 (UTP25 small subunit processome component)
- XBP1 (X-box binding protein 1)
- ZSCAN12 (zinc finger and SCAN domain containing 12)
- ZYX (zyxin)

Gene list: CPC006 MDST8 6H-BRD-K41859756-10.0
